# LJP006 A375 24H-Y-39983-10

Organism: Homo sapiens
Source: Enrichr library LINCS L1000 Chem Pert
Set type: genes differentially expressed after treatment with a drug or compound
Resource: https://clue.io/

Up-regulated or higher (79):
GCH1 CNPY3 MAOB FOLR1 H1-0 TRIM16 TMOD1 STC2 LGR5 FGFR4 OBSL1 ALDH3A2 APBB2 ME1 REG1A PLAC8 MYC XIST COCH SRC OLFM4 CDKN2A NAMPT GLUL C1R
CXCL5 TSPAN6 PGGHG ALDH1A1 CHI3L1 SLC16A1 LYST ITGAM CHMP4A FOSL2 ITGA7 PIP5K1B SFRP4 MINDY1 MKNK1 PTPN6 SLC7A5 SYNGR3 CFB RGS2 F3 TSKU NMU C1S TXNIP
GCLC CCL8 SERPINB13 SLC11A2 ELOVL5 PI3 LTF TRIO PPM1H MUC5B GAL AGT LGALS8 IGHMBP2 SLC7A1 PLK2 SORD ALOX5AP RELB TPD52L1 GSDME IRS2 IL32 SAMHD1 BEX1
RBP1 PFKM PEG3 ATP6V0E2

Down-regulated or lower (72):
- ACTA2 (actin alpha 2, smooth muscle)
- ADGRG1 (adhesion G protein-coupled receptor G1)
- AGTR1 (angiotensin II receptor type 1)
- AHR (aryl hydrocarbon receptor)
- AKAP13 (A-kinase anchoring protein 13)
- ALCAM (activated leukocyte cell adhesion molecule)
- ANPEP (alanyl aminopeptidase, membrane)
- ATF5 (activating transcription factor 5)
- BGN (biglycan)
- C2CD2 (C2 calcium dependent domain containing 2)
- CD59 (CD59 molecule (CD59 blood group))
- CDCA4 (cell division cycle associated 4)
- CDH11 (cadherin 11)
- CEMIP2 (cell migration inducing hyaluronidase 2)
- CRABP2 (cellular retinoic acid binding protein 2)
- CXCL14 (C-X-C motif chemokine ligand 14)
- ELK3 (ETS transcription factor ELK3)
- FABP4 (fatty acid binding protein 4)
- FBN1 (fibrillin 1)
- FGFR2 (fibroblast growth factor receptor 2)
- FKBP5 (FKBP prolyl isomerase 5)
- FLRT3 (fibronectin leucine rich transmembrane protein 3)
- FSCN1 (fascin actin-bundling protein 1)
- FYN (FYN proto-oncogene, Src family tyrosine kinase)
- GAS1 (growth arrest specific 1)
- GPNMB (glycoprotein nmb)
- GULP1 (GULP PTB domain containing engulfment adaptor 1)
- HES1 (hes family bHLH transcription factor 1)
- HEY1 (hes related family bHLH transcription factor with YRPW motif 1)
- HMGB3 (high mobility group box 3)
- IGFBP5 (insulin like growth factor binding protein 5)
- IGFBP7 (insulin like growth factor binding protein 7)
- IL1B (interleukin 1 beta)
- IL6ST (interleukin 6 cytokine family signal transducer)
- INHBA (inhibin subunit beta A)
- ISG15 (ISG15 ubiquitin like modifier)
- ITGB3 (integrin subunit beta 3)
- JADE2 (jade family PHD finger 2)
- JAG1 (jagged canonical Notch ligand 1)
- KCTD12 (potassium channel tetramerization domain containing 12)
- LARP1 (La ribonucleoprotein 1, translational regulator)
- LOXL2 (lysyl oxidase like 2)
- LTBP1 (latent transforming growth factor beta binding protein 1)
- MAF (MAF bZIP transcription factor)
- MARCKS (myristoylated alanine rich protein kinase C substrate)
- MEF2C (myocyte enhancer factor 2C)
- MYH11 (myosin heavy chain 11)
- NGRN (neugrin, neurite outgrowth associated)
- NR2F2 (nuclear receptor subfamily 2 group F member 2)
- NRGN (neurogranin)
- NRP1 (neuropilin 1)
- NTRK2 (neurotrophic receptor tyrosine kinase 2)
- PDGFRA (platelet derived growth factor receptor alpha)
- PIP (prolactin induced protein)
- PLP2 (proteolipid protein 2)
- PPP1R16B (protein phosphatase 1 regulatory subunit 16B)
- RDX (radixin)
- RGS1 (regulator of G protein signaling 1)
- SGK1 (serum/glucocorticoid regulated kinase 1)
- SNAP25 (synaptosome associated protein 25)
- SPARC (secreted protein acidic and cysteine rich)
- SREBF1 (sterol regulatory element binding transcription factor 1)
- SRGN (serglycin)
- SRPX (sushi repeat containing protein X-linked)
- STOM (stomatin)
- TFPI (tissue factor pathway inhibitor)
- THBS1 (thrombospondin 1)
- THBS2 (thrombospondin 2)
- TMEM47 (transmembrane protein 47)
- TNC (tenascin C)
- TNS1 (tensin 1)
- VCAN (versican)
